BRD-K29628583
Homo sapiens, Harmonizome dataset LINCS L1000 CMAP Chemical Perturbation Consensus Signatures

Set type: small molecule perturbation
Association: gene-small molecule associations by differential expression of gene following small molecule perturbation
Measurement: gene expression by L1000 assay

Increased expression (214):
SCO2, SCARF1, MYO3A, CAPN11, XAF1, FUT8, SLC27A3, DERA, DPP4, CDKN2A, JCAD, DIPK1A, PTGDR2, INTS13, TM7SF3, IFFO1, RAI14, TRIO, SAMD4A, ARHGAP22, STAP2, GSAP, GYPC, QPCTL, LGI1,
FANCL, ITGA4, FSTL1, TULP3, RGS5, LHPP, DNM1L, TOR1A, MYF5, CES3, PLK2, AMT, AGL, SKIC3, PSG9, CHRNA1, PIN1, SEMA3F, LNPEP, YARS2, TPI1, IL15, TAS2R9, GPR32, PKP2,
MELK, SKP2, DDX47, MLF2, CCND1, LCP2, CST2, PRUNE2, STS, CDKL1, PLEKHA5, RIPPLY3, CHD2, DDO, SPACA1, MFHAS1, APIP, PTK2, TNFSF12, HSD3B1, KANK1, CEP72, NPEPL1, CDH4, GDPD5,
USP48, TIMM44, EIF2D, ANKRD6, CD96, TBC1D31, MCAT, ARHGAP29, FAIM, ACBD4, GTF3A, AXL, ANGPT1, HHLA2, CST1, CD244, LGALS1, GPR157, TAB1, CDADC1, INTS11, LINC02249, UNC5C, CARD9, INPP4B,
CCDC82, SVIL, ART4, LAS1L, REXO2, CTNND1, HMHB1, CSF3R, UBA7, CST4, FLT4, PPM1F, SPTA1, DMD, AOAH, PDLIM4, DEFA5, MTM1, IGF2BP1, CER1, BCS1L, ADGRE2, NAT9, WWOX, ABCB1,
TBC1D9B, ZBED2, EPN2, MEIS1, DENND3, DALRD3, DNAAF5, SEMA3A, HCRTR1, KLF13, APOC1, JMJD4, TEX13A, CELF2, KDM4C, KCTD3, PPP1R14D, TCP10L, GALK2, SCLY, CD300A, ZNF22, QTGAL, VIP, WRNIP1,
ITGAX, RPS6KC1, GNL3L, PRR5, CEP83, SUOX, CCDC51, ZNF74, SYDE1, CAPRIN2, ADAM10, LINC00939, GNA12, NPRL2, NSMCE4A, FXN, SLC25A13, APOBEC3B, RBPMS, MAN2A2, AQR, TRIM10, CCDC33, SLC27A6, CXCL10,
STX16, GYPA, FST, AP4E1, IGF2BP2, ACE2, SYN3, IFIH1, ARIH2, SMR3A, ADSL, TLE2, ROBO3, ACSS3, SCN7A, GGA1, RSAD2, MCAM, RIC3, TSKS, KIAA1614, ARHGEF10, TMEM186, NPR1, ABCE1,
MUC7, AGPAT5, TRAPPC12, GNA11, MYOF, SLC25A23, GATA2, PLS3, OPA1, FSCN1, CRACDL, SCN4A, SLC19A4P, THSD4

Decreased expression (171):
CDK5R1 ANXA10 CCDC92 CIRBP KIF5C LYPD3 BRAF EIF1B GPR137B LANCL2 CEMIP2 NAPG MAGEL2 TMEM127 FIP1L1 BUD23 EEF1A1 AQP1 FUS TSPAN3 MMP19 ZNF212 CES1 DLX5 PTPN2
DLL3 SLPI ZNF586 ASCC1 NXF2 MUC5AC PNP CLSTN1 PLXNA3 ATP6AP1 MAD2L1BP PZP EGR3 PEX2 LGI2 F5 PPP2R5A YIPF3 SCAMP3 GRIK5 PYGO1 ATP6V1H CLASRP RPS26 ZNF778
NAB2 TPST1 WLS F13A1 PRAF2 GOLM1 SGK2 TGM5 KAT6A RPL15 ODC1 PPIG SLIT1 SLC19A2 PUS3 CLN8 ATP6V1B2 ULBP2 APOH CYP4F12 TMEM50B NAB1 LEMD3 HOXA1 MCL1
SLC6A2 ATP6V1F RPS9 PCDHGA9 KDM2A CDV3 SNRNP200 ATP6V0B NR0B2 MALL FCN3 TCN1 TIMP2 PCDHA9 RBM15 ENTPD7 BAZ1B F11 CYTH2 HP KLK13 ZNF14 ADAMTS2 ZXDC GABPB1
LRRC36 SELENOP TFG CHCHD2 B4GAT1 ID1 IBSP ICA1 DERL2 MAFB ELN TFF1 G6PD ARG1 CD180 DDIT4 TRIB1 ZBTB14 FGB MSX1 TAB2 ZNF136 MTO1 ATP6V0A4 AUP1
STXBP1 SFMBT1 RANBP9 TMPRSS4 HAL GSTM3 HERC2P3 DUSP2 NFYC ARNT TBP SDHC UAP1 SS18L2 HOXC13 TERF2IP SERINC1 BAG4 KLHL27 HGD COL11A2 KDM4A IGFBP3 COX7A1 ATP6V0C
RASA4 PSCA CPB2 ITGA10 SPAG5 GPM6B ACKR1 TMEM248 CYFIP2 ARHGEF2 AFTPH PRPF19 PSAT1 MPC1 ATAT1 GRB14 DUSP9 TSPYL1 CRIP2 TATDN2 SUSD6
